# CPC013 PC3 6H-s1011-10.0

Organism: Homo sapiens
Source: Enrichr library LINCS L1000 Chem Pert
Set type: genes differentially expressed after treatment with a drug or compound
Resource: https://clue.io/

Up-regulated or higher (40):
- ADCY2 (adenylate cyclase 2)
- ADCYAP1 (adenylate cyclase activating polypeptide 1)
- ADH5 (alcohol dehydrogenase 5 (class III), chi polypeptide)
- APOE (apolipoprotein E)
- ART3 (ADP-ribosyltransferase 3 (inactive))
- ASRGL1 (asparaginase and isoaspartyl peptidase 1)
- ATAD2 (ATPase family AAA domain containing 2)
- C2CD5 (C2 calcium dependent domain containing 5)
- C5 (complement C5)
- CALU (calumenin)
- CBLL1 (Cbl proto-oncogene like 1)
- CCL25 (C-C motif chemokine ligand 25)
- CCT2 (chaperonin containing TCP1 subunit 2)
- CDH3 (cadherin 3)
- CDHR1 (cadherin related family member 1)
- CEP76 (centrosomal protein 76)
- CLDN18 (claudin 18)
- CRY2 (cryptochrome circadian regulator 2)
- CYP2W1 (cytochrome P450 family 2 subfamily W member 1)
- DMWD (DM1 locus, WD repeat containing)
- DTL (denticleless E3 ubiquitin protein ligase adapter)
- DYNC2LI1 (dynein cytoplasmic 2 light intermediate chain 1)
- ERLIN1 (ER lipid raft associated 1)
- GRID2 (glutamate ionotropic receptor delta type subunit 2)
- HECW1 (HECT, C2 and WW domain containing E3 ubiquitin protein ligase 1)
- IGF1R (insulin like growth factor 1 receptor)
- IGHM (immunoglobulin heavy constant mu)
- KRT31 (keratin 31)
- MAIP1 (matrix AAA peptidase interacting protein 1)
- NCAPD2 (non-SMC condensin I complex subunit D2)
- NOX4 (NADPH oxidase 4)
- PAX8 (paired box 8)
- PHKB (phosphorylase kinase regulatory subunit beta)
- PRDM16 (PR/SET domain 16)
- PTK2B (protein tyrosine kinase 2 beta)
- SNCA (synuclein alpha)
- ST8SIA3 (ST8 alpha-N-acetyl-neuraminide alpha-2,8-sialyltransferase 3)
- TAF1A (TATA-box binding protein associated factor, RNA polymerase I subunit A)
- TRPM3 (transient receptor potential cation channel subfamily M member 3)
- UBQLN2 (ubiquilin 2)

Down-regulated or lower (64):
MYO1F, ARPC2, NUP214, ETV1, HOXA11, BRF2, EPS8L1, ARRB2, CLN5, ARHGAP33, ABHD2, ACSBG1, ASIC2, HNRNPH3, DNAJB1, CD320, CNPPD1, CCND3, CPNE6, RLBP1, C19orf53, CAPZA2, GRM7, COLGALT2, DPYD,
DNAI2, PRL, FBXO9, AK2, CALM1, EXTL3, SH3BP5, CDK19, UBE3C, HBB, BATF, CPOX, AHNAK, ADRA1A, CHN2, SZRD1, BBS4, BHLHE40, HPRT1, EHMT1, ASXL2, CD8A, BZW1, AP1M2, DLX5,
DEPDC5, BMP1, TNIP1, EPS8L2, DNPH1, CD86, IFNA2, BGN, HNRNPH2, CREB3L1, PAPPA2, ETF1, BLTP1, FAM13A
